Organism: Mus musculus
Source: Enrichr library Ligand Perturbations from GEO
Set type: genes differentially expressed after treatment with a ligand
Resource: http://www.ncbi.nlm.nih.gov/geo/

Up-regulated or higher (196):
Eef1a1 Rplp1 Pdrg1 Ccl9 Pim3 Col3a1 Ccn1 Cox7b Col4a1 Uba1 Atl2 Dnajb1 Fos Plec Mgst1 Tomm7 Thbs1 S100a6 Ndufs2 Rgs16 S100a4 Acsl1 Sp3 Sun2 Gm15772
Gadd45a Hspa5 Col6a1 Zfp36 Etnk1 Itgb1 Nfs1 Gnai2 Tnpo3 Nr4a1 Egr2 Cd151 Dpm1 Plac8 G0s2 Mdh2 Acly Rpl5 Cd14 Snhg5 Noct Pja1 Mdm2 Klf6 Jun
Cxcl1 Mt1 Pim1 Cited2 Snx9 Mxd4 Rps24 Psma3 Fkbp9 Abce1 Rps27rt Irf1 Septin2 Rpl27a-ps4 Uqcrc2 Srsf5 Tob1 Rpl22l1 Cavin1 Ubc Adipoq Wfdc21 Akr1b8 Atraid Khdrbs1
Dnaaf10 Oga Pdcd4 Anxa8 Surf4 Hnrnpa2b1 Ywhaq Cxcl5 Cd63 Anxa11 Rhob Cox6c Serpine1 Phlda1 Gas1 Rps19 Ccl2 Mcl1 Col1a2 Psma7 Myc Rps7 Nabp1 Pcolce Lpl
Egr1 Ier3 U2af2 H3f3b Dusp6 Xbp1 Sft2d1 Ndufb3 Actr3 Hspa9 Chmp4b Saa3 Dusp1 Iigp1 Ptp4a2 Mrpl52 Rps27a Cebpd Pdia3 Vps35 Ppia Slc25a4 Anxa1 Zfp36l2 Midn
Dnajb9 Ddx5 Pnrc1 Ccl7 F3 Rpia Gpx4 Zfp36l1 Bckdhb Idh1 Btg2 Hspa8 Ppp1r15b Gm11847 Aco2 App Zfand5 Cox7c Rnf11 Laptm4a Id1 Eif4ebp1 Dcn Id3 Morf4l2
Gadd45g Uqcrb Atp5mk Sod1 Hp Ddx17 Eif3j1 Rpl3 Plk2 Chmp6 Gm6570 Fth1 Ifit1 Nfkbia Txn1 Socs3 Atg12 Snrp1c-ps2 Junb Nipsnap2 Slc3a2 Ndufv2 Ppp1cb Vegfa Adm
Col6a2 C3 Nfkbiz Actg1 Ier2 Jund Mt2 Rps10 Swi5 Errfi1 Sparc Cdkn2c Rps23 Ptx3 Top1 Socs1 Postn Rps18-ps6 Cycs Scd1 Tgif1

Down-regulated or lower (404):
Ncbp2as2, Rab5if, Clmb, Prmt2ip, Stmp1, 2310061I04Rik, 5031439G07Rik, Aamp, Abca1, Abcf1, Abhd16a, Abhd5, Acaa2, Acadm, Adrm1, Agt, Ahnak, Aifm1, Ak2, Akr1a1, Akr7a5, Alad, Alas1, Aldoa, Anapc5,
Angptl4, Anxa5, Anxa6, Aplp2, Apmap, Arf1, Arf5, Arglu1, Arih1, Arl6ip1, Atox1, Atp1b3, Atp5f1a, Atp5f1c, Atp5c1-ps, Atp5pf, Atp5po, Atp6v0b, Atp6v0c, Atp6v0e2, Atp6v1b2, Aup1, Azin1, Pds5a, B2m, Bcat2,
Bcl6, Becn1, Bri3, Bsg, C4a, H2-T11-ps, Calm2, Cavin3, Ccdc80, Ccndbp1, Cct4, Cct7, Cd164, Cd99, Cdk2ap2, Cebpa, Cebpb, Cfd, Chd4, Gm44502, Chpt1, Cidec, Clic4, Clk1, Clpp,
Clptm1l, Cnot1, Coa3, Col1a1, Col4a2, Col6a3, Copa, Coro1b, Cox6a1, Cox7a2l, Cpd, Cs, Csf1r-ps, Cst3, Ctnnb1, Ctrb1, Ctsa, Ctsb, Ctsl, Ctsz, Cyc1, Cyp2f2, Dazap2, Ddah2, Ddb1,
Ddx39b, Dgat1, Dld, Dnaja3, Dscaml1, Dxo, Ech1, Echs1, Eef2, Eif2s3x, Eif3c, Eif3d, Eif3g, Eif3k, Eif3l, Eif4a2, Emc8, Ewsr1, Fabp5, Washc2, Fasn, Fkbp1a, Fkbp2, Fkbp8, Fn1,
Fyttd1, G6pd2, Gaa, Galnt2, Gapdh, Ghitm, Ginm1, GM19491, Ftl1-ps2, Gm7367, Gnas, Gnb2, Gng5, Gnpat, Gpam, Gpd1, Gpr27, Grina, Gsk3a, Gspt1, Gsto1, Gstp1, Gstz1, Gtf2i, H2-D1,
H2-K1, H2-K2, H2-Q7, H2-T22, H2af-ps2, H2ac6, H2az1, Hadh, Hadhb, Hap1, Hcfc1r1, Hdgf, Hibadh, H3c14, Hk1, Hmgn1, Hnrnpr, Hpx, Hsd11b1, Hsd17b10, Hsd17b12, Hsd17b4, Hsp90aa1, Hsp90ab1, Hspd1,
Idh2, Ifi27, Ilk, Imp3, Impdh1, Jagn1, Krtcap2, Laptm4b, Lcn2, Ldha, Lgals3bp, Lipe, Lmna, Lonp2, Lpin1, Lpp, Lrg1, Ltc4s, Ly6c1, Ly6e, Lypla2, Maged1, Manf, Map1lc3b, Mapk6,
Marchf5, Marveld1, Mfge8, Mgst3, Mlf2, Mmp11, Mmp14, Ifi211, Mrc2, Mrpl30, Mrpl38, Mrpl4, Mrpl51, Mrps14, Mrps17, Mrps34, Mta2, MARC2, Mtch2, Nampt, Nckap1, Ncor2, Ndufa13, Ndufa7, Ndufa8,
Ndufa9, Ndufab1, Ndufb10, Ndufb2, Ndufb5, Ndufb8, Ndufc1, Ndufs5, Ndufv1, Nfe2l1, Nfkb1, Nisch, Nomo1, Nop53, Nup107, Oaz1-ps, Ogdh, Ogfr, Pabpc1, Pcbp1, Pcdhga10, Pcx, Pcyox1, Pdha1, Pdia6,
Pgk1, Pgls, Pgm2, Phb2, Phlda3, Gpi1, Plgrkt, Pnrc2, Pold2, Pold4, Polr2f, Polr2l, Pomp, Ppp2r1a, Prdx1, Prdx5, Prkaca, Prkar1a, Psap, Psma5, Psma6, Psmb10, Psmb3, Psmb6, Psmc2,
Psmd1, Psmd4, Ptma, Qdpr, Rab34, Rab7, Rabac1, Rac1, Ralgds, Rarres2, Rars1, Rasd1, Rela, Retn, Retsat, Rgs2, Rgs3, Rhoq, Rnasek, Rnaset2a, Rnf167, Rpl10a, Rpl13, Rpl19, Rpl21,
Rpl28, Rpl36, Rpl37, Rpl37a, Rpl41, Rpl6, Rpl7a, Rps11, Rps15a, Rps16-ps2, Rps17, Rps2, Rps3, Rps3a1, Rps5, Rps6, Rpsa-ps10, Rragc, Rsph3b, Rsrp1, Rtn3, Sar1a, Saraf, Scarb1, Scd2,
Scp2, Sdhb, Sdhc, Sdhd, Sec61a2, Serinc3, Sfr1, Sgta, Shisa5, Sidt2, Sigmar1, Skap2, Skp1, Slc25a1, Slc25a10, Slc25a39, Slc6a6, Slc6a9, Smdt1, Smpd1, Snrpb, Snrpd2, Sptbn1, Sqstm1, Srebf1,
Srp68, Srsf2, Ssr3, Stat5a, Stx2, Suclg2, Svil, Taldo1, Tbc1d20, Tcn2, Thap4, Timm13, Tkt, Tmem106c, Tmem165, Prp2, Tmem176b, Tmem205, Tmem259, Tnip1, Tom1, Tpt1, Trim25, Trim28, Trnt1,
Tspan4, Tspo, Tuba1a, Tyms-ps, Uba2, Ubd, Ube2g1, Ube2l3, Ube2v1, Uck1, Ugt1a10, Unc50, Uqcrc1, Uqcrq, Vasp, Vkorc1, Vmp1, Vps28, Wbp1, Wbp1l, Xlr3b, Yif1a, Ywhab, Zc3h14, Znfx1,
Znhit1, Znrd2, Zwint

Gene set: growth hormone_mouse_3T3-F442A adipocytes_GDS1489_ligand:10
Study: GDS1489
